Gene set: Ethylene-Thiourea
Species: Homo sapiens
Database: Enrichr library LINCS L1000 Chem Pert Consensus Sigs
Set type: genes differentially expressed after treatment with a drug or compound
Resource: https://maayanlab.cloud/sigcom-lincs/#/Download

Up-regulated or higher (247):
CITED2, HLA-DMA, SERINC5, GTF2H5, IFITM2, CMTM6, CDHR1, MATN2, KLK7, OASL, MUC5B, INPP4B, RTP4, RNF43, LCN2, ANXA3, EPHX1, TSPAN5, TRIP6, HLA-DMB, DNAJB6, ICA1, CD99, BNC2, PLPP3,
SASH3, ATP6V1D, STC2, LY96, DLK1, PLXNC1, SCG5, IFI27, RHOH, INHBB, PLBD1, NME1, EPHB2, EREG, FGL2, PLOD2, NLRP2, STX3, EGR3, TARBP1, ZNF160, HOPX, IRF7, BLVRB, KDM3A,
LGALS3, WASHC4, ENC1, ARPC3, SH3BGRL, SRGN, UPP1, USP18, BEX1, NRIP1, LPAR2, CSGALNACT1, MSLN, HLA-DPA1, CD3D, HK2, GSTP1, EPS8L1, ITGAM, DMXL2, EPS8, CXCL13, CAP2, AUTS2, SELL,
HTR3A, STAR, S100A8, CTSA, COMMD10, IQGAP2, NPIPB3, MS4A1, KLK11, OCA2, BICD1, PRNP, GTPBP8, IFIT3, APOLD1, BPIFA1, BIK, MUC16, CTBP2, LGALS3BP, UGDH, IFITM1, POLG2, FOSL2, MX2,
MARCKSL1, MXRA7, SPINK5, LAT2, KLK10, ADARB1, HP, GPNMB, MID1, SLCO1B3, TMPRSS3, IFI16, CEMIP, BANK1, PCNA, DKK1, KCTD12, F2R, SLC39A8, HSD17B11, CLTA, TGFB2, RHOB, PEBP1, CXCL1,
AMOTL2, MRS2, FBXL5, PDGFD, IFIT1, COXFA4, RGS4, TRH, PFKP, MYCN, WFDC2, NUPR1, AQP9, KYNU, SERPINA1, CLEC7A, MT1E, SNAP25, LY6D, ZNF185, COL1A2, CCL20, PAPSS2, GLUL, HLA-DPB1,
KLK8, LSM5, PAF1, ECHDC1, TPM4, GATA6, STX7, ATP8B1, IFI44, C7, NFE2, ARG1, GRAMD2B, RASGRP1, S100A9, PGD, NAV2, SLC27A6, CHST15, LMO2, NAP1L3, ZNF586, JMJD1C, MYOF, IFI44L,
GULP1, RNASE1, PNMA2, LXN, STEAP1, SERPINB2, GPER1, CST6, AMIGO2, CSK, SPRY1, LRIG1, HERC6, MAF, CSRP2, PEG3, GREB1, ABLIM1, DEFB1, LY86, L1TD1, ZFP36L1, CCNB1, CDCA4, ISG15,
NUAK1, DDX60, VSNL1, TLR4, TFAP2A, C5AR1, ADH5, ZFYVE21, XAF1, GJA1, TMEM14B, GPM6A, EVI2A, RNF167, SKAP2, BLNK, TGIF1, S100A11, RNASET2, ID4, BDNF, PDGFRL, ZBED2, P2RX5, C2CD5,
ST6GALNAC2, TMEM106B, CCR1, SMURF2, BDH2, SGK1, ZNF32, ALDH2, F2RL1, GCA, POU2AF1, IFITM3, OAT, TRIB3, FLG, TACSTD2, YAP1, QPCT, ESR1, PCP4, MX1, MYB

Down-regulated or lower (246):
CGA, USP3, TRIM14, ITGB3, MXRA5, CDKN1A, EHBP1L1, FBXL12, TFPI, CYB5A, PIP, FKBP11, DPP4, PDCD4, GBA3, ENPEP, STEAP3, HMGCS2, ALDH1A3, USP7, NR3C1, NID1, TPSB2, TSPAN13, SERPING1,
TM4SF4, NAA40, RCN1, RNF128, SEL1L, HECA, SIX2, CHRDL1, SYBU, ITPR3, IPO13, VWA5A, AKR1B1, NELL2, NUDT9, PPARG, CDH1, STARD7, ADGRF5, NOL4, UGT2A3, PDE10A, LAMP3, EIF5A, ASCL1,
CPT1A, HERPUD1, MAP4K4, ITPRID2, TXNIP, ROBO1, IGSF3, LTF, FADS1, TSFM, SLC1A1, RASGRP3, RGCC, PTN, SLC39A6, TSPAN8, CHN1, BRINP3, TRPS1, LAMA4, MAP2K5, MPHOSPH6, CORO2A, CTSZ, PCSK1N,
CPB1, CIAO3, TM4SF20, CCR7, CDC20, INSM1, TBC1D8, CEP57, GATA2, STK10, DNAJA3, CANT1, S100A7, AQP3, CA3, SCGN, ARHGAP6, PTPRN2, DHRS7, JAM3, NSMF, TOB1, ASPN, PPP2R5E, TGFBR3,
TKTL1, HEY1, IL32, GSDME, TBC1D9, RPS6KA1, KIAA0232, TULP4, JUP, ATP1A1, TARDBP, SLC3A1, RAB29, PCOLCE, BIN1, LIMCH1, UBE2I, ARHGEF12, RNF103, APOBEC3B, KIFAP3, LYZ, ATF3, ITGB1BP1, HSPA8,
RET, RMND5A, INSR, YTHDF1, SDC2, MTCL1, CD59, GPATCH8, PAPPA2, CXCL14, FSCN1, WNT5A, EEF1A2, MOXD1, ELF5, TBC1D4, SRC, TWIST1, HSD17B2, CCL19, LIMS1, PTP4A2, SERPINB5, ALCAM, IL7R,
CPM, DLST, KCNS3, ABCC4, EDNRA, HPGD, DIPK1A, NDNF, CDCP1, E2F2, CD52, GRK5, CDC42SE1, A2M, APLNR, GPC3, EIF5, IDH2, LBP, TGFA, PCSK5, CPA3, PALMD, DCUN1D4, TNFAIP2,
COCH, EFEMP1, GCG, ECI2, CAMK2N1, TBC1D1, LPL, CACNA1D, FNDC3B, FLRT3, CALR, CYP27B1, TNNC1, TXNDC9, ADAM12, GAL, KLF9, RAPGEF5, PABPC4, PRPF4, FAR2, IL33R, COL9A2, TAF15, TIAM1,
NCALD, ERBB4, MYO6, DUSP5, PMP22, TMSB15A, SCGB2A2, TNNI2, SEMA5A, UGT2B28, MMP10, SLC20A1, HMGCS1, APOB, TPD52, ABCC3, TPSAB1, JAK1, TNC, DDX21, PNKP, DUSP2, THBS4, BTBD1, ANGPT1,
FGFR4, PLSCR3, EIF5B, TMPRSS2, MMP7, ALDOB, KIAA0040, CXCL2, WIF1, MAOB, EPHX2, BICC1, SI, CCP110, FOXD1, SOX11, SIGLEC15, PLPPR4, CCNF, ANPEP, CCNB2
